Gene set: BRD-K10705233_GW405833 hydrochloride_HCC515_6.0_h_40.0_um
Species: Homo sapiens
Database: Harmonizome dataset LINCS L1000 CMAP Signatures of Differentially Expressed Genes for Small Molecules
Set type: small molecule perturbation
Association: gene-small molecule associations by differential expression of gene following small molecule perturbation
Measurement: gene expression by L1000 assay

Increased expression (41):
IER3, ARHGEF2, ICAM1, GFPT1, DDIT3, LTF, COQ8A, HMGA1, C1R, SSBP2, PLAUR, MAFF, HERPUD1, RPS4Y1, FOSL1, CXCL3, ATF3, DUSP2, CHAC1, JUN, BTG2, HECA, DDX3Y, NR4A1, KDM5D,
PTX3, SMAD1, KYNU, SOD2, EGR1, CHIC2, PHLDA1, DUSP4, DDIT4, TIPARP, PKIG, RRAGD, ACBD3, 1060P11.3, TNPO1, CXCL8

Decreased expression (15):
- KRT5 (keratin 5)
- PLK1 (polo like kinase 1)
- LAMP5 (lysosome associated membrane protein 5)
- GADD45B (growth arrest and DNA damage inducible beta)
- KRT14 (keratin 14)
- XIST (X inactive specific transcript)
- S100A10 (S100 calcium binding protein A10)
- CXCR4 (C-X-C motif chemokine receptor 4)
- MCM3 (minichromosome maintenance complex component 3)
- ENPP2 (ectonucleotide pyrophosphatase/phosphodiesterase 2)
- CX3CR1 (C-X3-C motif chemokine receptor 1)
- TNFSF10 (TNF superfamily member 10)
- SFN (stratifin)
- MSH6 (mutS homolog 6)
- CCND1 (cyclin D1)
